CPC001 PC3 6H-sch 58261-10.0
Homo sapiens, Enrichr library LINCS L1000 Chem Pert

Set type: genes differentially expressed after treatment with a drug or compound
Resource: https://clue.io/

Up-regulated or higher (43):
WASHC3, CDH3, HUS1, GGCX, IDH3G, ZNHIT6, ITPR1, CXCR5, UCP3, BICD2, ZNF787, ZNHIT3, PPP1CA, BTF3P11, CHAC1, ZNF783, ENDOU, IGHMBP2, HAVCR1, ZNF79, IGHM, CXCR4, HMOX1, HIC2, DNMT1,
PSORS1C2, TJAP1, JMJD7, PHKA1, PRAF2, MTHFD2, SFRP1, RAF1, ZNHIT2, COPS8, NRTN, DTNA, NRXN2, COPZ1, MPP3, IDUA, INHBE, PCNA

Down-regulated or lower (11):
DOCK6 CHMP1B BCR ASGR2 GPATCH8 HADHB CNPY2 CGREF1 CLDN7 NOS3 DENR
